Modules of co-essential genes from genome-wide CRISPR screens of cancer cell lines (Wainberg and others, 2021)
Organism: Homo sapiens
Each line gives the genes, then the name.

CTAGE5, FBXW7, RPS6KL1, SIAH1, SIAH2 -> Module 1600 (enriched for ubiquitin conjugating enzyme binding)
CNIH4, EPHA5, FAM25G, HAMP, HNRNPR, JAZF1, NBEAL1, NOS1AP, PPARGC1B, PSMD9, RRAGD, TSPYL5 -> Module 1601
BRSK1, CGB2, COX6B2, CRX, DHDH, DKKL1, DNAAF3, EMC10, EPN1, FCAR, GPR32, GRIN2D, ISOC2, KIR2DL1, KIR2DL3, KLK11, KLK3, KLK4, LAIR1, LAIR2, LENG9, LILRA2, LILRA4, LILRB2, LILRB4, LILRB5, MYBPC2, NAPSA, NLRP11, NLRP4, NLRP5, NLRP9, PEG3, PPP1R12C, PRKCG, PTPRH, SHISA7, SMIM17, SPIB, SSC5D, SULT2B1, SYNGR4, TMEM150B, TMEM238, TNNI3, TTYH1, VN1R1, VN1R4, VSTM1, ZFP28, ZIM3, ZNF160, ZNF229, ZNF28, ZNF304, ZNF417, ZNF460, ZNF524, ZNF579, ZNF581, ZNF587, ZNF610, ZNF665, ZNF667, ZNF701, ZNF784, ZNF787, ZNF865, ZNF880, ZSCAN5B -> Module 1602 (enriched for regulation of immune response)
HPX, OLFML1, OR51F1, OR51I1, OR52B2, OR52M1, OR52N4, OR56A1, OR56B1, OR5P2, RRP8, SYT9, TRIM22, ZNF214 -> Module 1603 (enriched for synaptic vesicle membrane)
ATRIP, CCDC12, EXOSC7, GMPPB, GNL3, PSMD6, RFT1, RRP9, SACM1L, THOC7, TSEN2 -> Module 1604
BPTF, OR2F2, RSF1, SMARCA5, TEAD4 -> Module 1605 (enriched for CENP-A containing nucleosome assembly)
CIR1, PARP6, PDE7B, RSPH3, SCN9A, SLC22A16, SLC44A1 -> Module 1606
ARSA, PARK2, RSPH4A, SCN1A, SLC41A2, TNPO3, TNRC18 -> Module 1607
B2M, BLOC1S3, OR10A5, RTCA, RTKN, SDC3, WDR35 -> Module 1608
C1orf210, FOXF1, NRBP1, RIMS3, RTP5 -> Module 1609 (enriched for pancreas development)
DNAH6, FAM47E, FBXO6, MRPL35, OLIG3, RNF114, RUNX3 -> Module 1610
CHEK1, CNIH4, EIF2S1, EIF4A3, FAU, HSPE1, PSMB3, PSMD7, RAN, RPL11, RPL12, RPL13, RPL15, RPL17, RPL18A, RPL19, RPL23, RPL23A, RPL27, RPL27A, RPL37, RPL4, RPL6, RPL7A, RPL9, RPLP0, RPLP2, RPS11, RPS13, RPS20, RPS6, RRM2, RUVBL1, SARS, SNRNP200, SNRPB -> Module 1611 (enriched for cytosolic large ribosomal subunit)
DPF2, RARA, RARG, RXRA, VPS4B -> Module 1612 (enriched for response to retinoic acid)
ADRBK1, ARHGAP21, ARHGEF12, BTBD9, DAPK3, GNA13, LPAR2, LUZP1, MYO9A, MYO9B, PAWR, RHOA, RHOC, RIC8A, ROCK1, ROCK2, S1PR2, SPECC1L -> Module 1613 (enriched for regulation of cell motility)
ACSBG2, ACTL9, ADAMTS10, C19orf10, C3, CATSPERD, CELF5, CERS4, CLEC17A, CNN1, COL5A3, DENND1C, ELAVL3, EMR1, EVI5L, FBN3, FCER2, FUT3, FUT6, ICAM1, KDM4B, MARCH2, OR7G1, P2RY11, PDE4A, PEX11G, PGLYRP2, PLIN3, PSPN, RAB3D, RGL3, SAFB, SAFB2, SEMA6B, STXBP2, TNFSF14, TRIP10, VAV1, ZGLP1, ZNF554, ZNF77 -> Module 1614
KIAA1551, MVB12A, SCAPER, SETDB1, SPIN1, TRIM24, TRIM33, TTC5 -> Module 1615 (enriched for methylated histone binding)
EMR2, NYNRIN, PRKAB1, ROM1, SCARF1 -> Module 1616 (enriched for dendrite development)
ARHGEF37, ARSI, CAMK2A, CDX1, CSF1R, FAT2, IL17B, IRGM, PCYOX1L, PRELID2, SCGB3A2, SPATA24, SPINK14, TIGD6 -> Module 1617 (enriched for positive regulation of protein serine/threonine kinase activity)
ABCG4, ADAMTS15, ADAMTS8, ANKK1, APOA1, BACE1, C11orf45, CCDC153, CEP164, DSCAML1, GLB1L3, GRIK4, HEPN1, IGSF9B, KCNJ1, MFRP, NLRX1, OR6X1, PANX3, SPATA19, TBRG1, THYN1, TMEM136, TMEM218, TRIM29 -> Module 1618 (enriched for cholesterol efflux)
ATAD2B, CCDC137, FTSJ3, NIP7, NOC3L, NOL12, NOP16, NOP2, SCN2B -> Module 1619 (enriched for ribosomal large subunit biogenesis)
AAGAB, AFTPH, AP1B1, AP1G1, AP1M1, AP1M2, AP1S1, AP2B1, HEATR5B, RAB11A, RAB14, SCYL2, STXBP3 -> Module 1620 (enriched for regulation of defense response to virus by virus)
ADAMTSL4, APOA2, AQP10, ARHGAP30, ARHGEF11, BGLAP, C1orf61, CD5L, CIART, CTSK, DCST1, DCST2, DEDD, EFNA4, ETV3L, FAM189B, FAM63A, FCGR2B, FCGR3A, FCRL3, FCRL5, FMO2, GABPB2, GBA, HAPLN2, HFE2, IL6R, ITLN2, LRRC52, LYSMD1, MUC1, NES, OR10J5, OR6K6, OR6N1, PAQR6, PEAR1, PVRL4, RAB25, RCSD1, RFX5, RIIAD1, RRNAD1, RUSC1, RXFP4, RXRG, S100A12, S100A2, S100A9, SCAMP3, SELENBP1, SELP, SEMA4A, SHE, SLAMF1, SLAMF7, SLC25A44, SWT1, SYT11, THBS3, TMEM79, TNFAIP8L2, TNFSF4, TRIM46, TSACC, TTC24, UBQLN4, VANGL2, XCL1, ZNF687 -> Module 1621 (enriched for monocyte chemotaxis)
BSCL2, C11orf84, CHRM1, CPSF7, FERMT3, FKBP2, GPHA2, HRASLS5, MACROD1, METTL12, MPEG1, MS4A15, MS4A4A, MS4A6E, NRXN2, NUDT22, PGA3, PLA2G16, RARRES3, RASGRP2, SCGB1D1, SCGB2A1, SCGB2A2, SDHAF2, SLC22A10, SLC22A11, SLC22A25, SLC22A6, SLC22A8, SLC22A9, SLC25A45, SNX15, SYT7, TMEM109 -> Module 1622 (enriched for inorganic anion transport)
ADM5, ASPDH, BRSK1, C19orf73, C5AR1, CCDC114, CCDC9, CGB2, COX6B2, CRX, CYTH2, DHDH, DKKL1, DNAAF3, EMC10, FCGRT, FGF21, FLT3LG, FUZ, GPR32, GRIN2D, IL4I1, ISOC2, KIR2DL1, KLK11, KLK2, KLK3, KPTN, LAIR1, LAIR2, LILRB5, LIM2, MYBPC2, MYH14, NAPSA, NLRP11, NLRP9, NTF4, NTN5, PNMAL1, PNMAL2, PPFIA3, PPP1R12C, PRKCG, PTPRH, SHISA7, SIGLEC10, SIGLEC12, SIGLEC5, SIGLEC9, SLC17A7, SPACA4, SPHK2, SPIB, SSC5D, SULT2A1, SULT2B1, SYNGR4, TEAD2, TNNI3, TPRX1, TSKS, VN1R4, VSIG10L, VSTM1, ZNF160, ZNF432, ZNF587, ZNF610, ZNF616, ZNF665, ZNF880 -> Module 1623 (enriched for presynaptic active zone)
ANKAR, ANKRD44, BBS5, C2orf66, C2orf88, CALCRL, DIRC1, DNAH7, FAM171B, FSIP2, HIBCH, MAP2, MSTN, SCRN3, SDPR -> Module 1624
CNIH1, COG1, COG6, GET4, GOSR2, RAB18, RAB1A, RAB1B, SAR1A, SCFD1, SEC23B, SEC23IP, SEC24A, SEC31A, SURF4, TM9SF3, TRAPPC12, TRAPPC13, TRAPPC2L, TRIP11, UNC50, VPS54 -> Module 1625 (enriched for COPII vesicle coating)
IL1RL1, KLHL41, PPIG, RAVER1, SECISBP2L -> Module 1626 (enriched for protein refolding)
AFAP1L1, CARD17, FABP6, IL12B, NPHS1, PCDHB11, SELE, SOX30 -> Module 1627 (enriched for cellular response to lipopolysaccharide)
CST5, EPB41L2, FEZF1, PKIB, RGS17, RSPO3, SEMA3A -> Module 1628 (enriched for neuron migration)
FILIP1L, GJD2, PFKP, PSMF1, SEMA3C, ZCCHC10 -> Module 1629 (enriched for proteasome core complex)
PIAS1, RMI1, SENP1, SPRTN, SUMO2, UBA2 -> Module 1630 (enriched for protein sumoylation)
AKIRIN2, CDC40, CENPW, HBS1L, LTV1, MMS22L, NUS1, PPIL4, PSMB1, REV3L, RPS12, SEC63, SENP6, SF3B5, TBP, TCP1, WTAP -> Module 1631 (enriched for nucleoplasm)
ARHGEF12, DAPK3, FLII, GNA13, LRRFIP2, LUZP1, MPRIP, MYH9, MYL12B, MYL6, MYO9A, NUAK2, PAWR, ROCK1, ROCK2, SPECC1L, STK17B, TMOD3 -> Module 1632 (enriched for regulation of cell motility)
FXR1, PHIP, RASGEF1C, RMND5B, SERINC1, UBXN7, USP7 -> Module 1633
KLHDC3, LRP12, SERPINA6, STRN3, TTC39C -> Module 1634 (enriched for steroid binding)
AGL, KLK10, MPZL1, PTPRJ, RC3H1, SERTAD2 -> Module 1635 (enriched for miRNA binding)
DDX51, DHX37, EIF2B1, EP400, GTF2H3, NOC4L, NUP50, RFC5, SETD8, SFSWAP -> Module 1636 (enriched for nucleotide-excision repair, DNA incision, 5'-to lesion)
BUB3, C1orf109, CENPA, CENPK, CENPL, CENPN, CENPT, CENPW, EXOSC6, HJURP, MIS18A, OIP5, POP5, TRMT112 -> Module 1637 (enriched for CENP-A containing nucleosome assembly)
C3orf67, ECM2, GBF1, NOL8, SFI1, TUBGCP2 -> Module 1638 (enriched for phosphatidylinositol-3,5-bisphosphate binding)
AMER3, C2orf49, CCDC74B, CD300A, GABRA5, GPR148, PLEKHB2, RAB6C, SFT2D3 -> Module 1639
